Gene set: CPC004 PC3 6H-bisacodyl-10.0
Species: Homo sapiens
Database: Enrichr library LINCS L1000 Chem Pert
Set type: genes differentially expressed after treatment with a drug or compound
Resource: https://clue.io/

Up-regulated or higher (58):
- ADGRG1 (adhesion G protein-coupled receptor G1)
- ADSL (adenylosuccinate lyase)
- AP2S1 (adaptor related protein complex 2 subunit sigma 1)
- APOE (apolipoprotein E)
- APOOL (apolipoprotein O like)
- ARHGAP33 (Rho GTPase activating protein 33)
- ASIC2 (acid sensing ion channel subunit 2)
- ATP1A1 (ATPase Na+/K+ transporting subunit alpha 1)
- ATP2C1 (ATPase secretory pathway Ca2+ transporting 1)
- BAHCC1 (BAH domain and coiled-coil containing 1)
- BAZ2A (bromodomain adjacent to zinc finger domain 2A)
- CALU (calumenin)
- CCND2 (cyclin D2)
- CEP72 (centrosomal protein 72)
- COCH (cochlin)
- DDX28 (DEAD-box helicase 28)
- GRM5 (glutamate metabotropic receptor 5)
- HNRNPA3 (heterogeneous nuclear ribonucleoprotein A3)
- IGF1R (insulin like growth factor 1 receptor)
- IL17RC (interleukin 17 receptor C)
- ITFG2 (integrin alpha FG-GAP repeat containing 2)
- KCNJ5 (potassium inwardly rectifying channel subfamily J member 5)
- KRT18 (keratin 18)
- LILRA6 (leukocyte immunoglobulin like receptor A6)
- LOX (lysyl oxidase)
- MAPKBP1 (mitogen-activated protein kinase binding protein 1)
- MIS18A (MIS18 kinetochore protein A)
- NABP1 (nucleic acid binding protein 1)
- NOS3 (nitric oxide synthase 3)
- NOX4 (NADPH oxidase 4)
- NPEPL1 (aminopeptidase like 1)
- NUSAP1 (nucleolar and spindle associated protein 1)
- OSM (oncostatin M)
- PATJ (PATJ crumbs cell polarity complex component)
- PCDHA10 (protocadherin alpha 10)
- PLSCR2 (phospholipid scramblase 2)
- PLXDC1 (plexin domain containing 1)
- PLXNA1 (plexin A1)
- PPIL2 (peptidylprolyl isomerase like 2)
- PPP1R14B (protein phosphatase 1 regulatory inhibitor subunit 14B)
- PPP2R5D (protein phosphatase 2 regulatory subunit B'delta)
- PROM1 (prominin 1)
- RAB5A (RAB5A, member RAS oncogene family)
- RAP2A (RAP2A, member of RAS oncogene family)
- REEP4 (receptor accessory protein 4)
- RFPL2 (ret finger protein like 2)
- RFX1 (regulatory factor X1)
- RIMS2 (regulating synaptic membrane exocytosis 2)
- SERPINB13 (serpin family B member 13)
- SIGLEC8 (sialic acid binding Ig like lectin 8)
- SLC22A1 (solute carrier family 22 member 1)
- SLC26A1 (solute carrier family 26 member 1)
- SLC29A1 (solute carrier family 29 member 1 (Augustine blood group))
- SNAPC3 (small nuclear RNA activating complex polypeptide 3)
- SRC (SRC proto-oncogene, non-receptor tyrosine kinase)
- SRCAP (Snf2 related CREBBP activator protein)
- TPI1 (triosephosphate isomerase 1)
- UBR5 (ubiquitin protein ligase E3 component n-recognin 5)

Down-regulated or lower (19):
APRT, ARPP19, ASAP3, BMP7, CENPC, CNTNAP1, CSPG4, DHX29, DOCK6, EFNA4, ELAVL1, EML3, HOXD11, LPGAT1, LRP10, LYRM1, MELK, NOLC1, PIK3C2B
